Srf KO mouse GSE23556 sample 175
Mus musculus, Enrichr library Gene Perturbations from GEO

Study: GSE23556
Set type: genes differentially expressed after knockdown, knockout, mutation or overexpression of the named gene
Resource: http://www.ncbi.nlm.nih.gov/geo/

Up-regulated or higher (297):
1110059G02Rik, 2410006H16Rik, 2600001M11Rik, 2610524H06Rik, 2700079J08Rik, 9030619P08Rik, Actb, Actg1, Actr3, Adgrg3, Ahsp, Akr1a1, Anp32e, Apobec3, Arhgdib, Atp5f1e, Atp5if1, Atp5me, Atp5mf, Atp5mj, Atp5mk, B4galt1, Bag1, BC028528, BC035044,
Bex6, Birc5, Bloc1s2, Brk1, Bud31, Ca1, Casp7, Ccna2, Ccnb2, Cd34, Cd37, Cd48, Cd52, Cd74, Cd81, Cdc25b, Cdk1, Cdk19, Cdk5rap1, Cdkn3, Chchd1, Chchd10, Chdh, Ckap2l, Ckap4,
Cks2, Clec4d, Clic4, Cnn2, Cnn3, Coro1a, Cox4i1, Cox5a, Cox5b, Cox6b1, Cox6b2, Cox6c, Cox7a2, Cox7a2l, Coxfa4, Crip1, Cst3, Cst7, Ctdsp1, Ctsg, Ctss, Ctxn1, Cuta, Dbi, Ddx3y,
Dhrs3, Dmac1, Dntt, Dusp1, Dynlt1a, Dynlt2b, Eci2, Eef1b2, Eif2s3y, Emp1, Erp29, Exosc9, F630007L15Rik, Fbxl14, Fbxw4, Fcer1g, Fos, Fxyd5, Gas5, Gdpd3, Glipr1, Gm10401, Gm10482, GM19831, Gm2710,
Gm2897, Gm2a, Gm3150, Gm3373, GM3601, Gm4076, Gm5805, Gm6402, Gmfg, Gng10, Golm1, Gpx1, H2-Oa, H2-Ob, H2-T11-ps, H2ac23, H2az1, H2bc13, H2bc21, H2bc22, H2bc4, Hars1, Hddc3, Hint1, Hint2,
Hmgb1, Hmgb1l, Hnf4a, Hnrnph2, Hnrnpul1, Hpse, Dap, Idh3g, Ifi27l2a, Il1r1, Jpt1, Jun, Kbtbd2, Khsrp, Kpna2, Krtcap2, Laptm4b, Lbr, Lgals1, LOC100044627, LOC100048552, LOC100504949, Lrrc40, Lsp1, Ly86,
Mcpt8, Mef2c, Mn1, Mpeg1, Mpo, Mrpl11, Mrpl30, Mrpl52, Mrps21, Mrps24, Myl12a, Myo1h, Ncoa7, Ndrg1, Ndufa1, Ndufa13, Ndufa2, Ndufa3, Ndufa5, Ndufa6, Ndufb11, Ndufb3, Ndufb4c, Ndufb5, Ndufb7,
Ndufb8, Ndufc1, Ndufs7, Ndufv3, Nedd8, Nkg7, Notch1, Nr2f6, Nt5dc2, Nuf2, Oaz1, Ostm1, Otub1, P2ry14, Padi2, Pam16, Paox, Pdcd5, Pdgfrb, Pet100, Pex39, Pf4, Pfdn5, Pfn1, Phpt1,
Plek, Pomp, Pop4, Ppdpf, Prc1, Prim1, Psenen, Psmb5, Psmc4, Ptpn18, Pttg1, Rab44, Rabgap1l, Raver1, Rbis, Rbms1, Rell1, Retreg1, Rgs10, Rnase6, Rnf26, Rpl17-ps10, Rpl17-ps9, Rpl31, Rpl34,
Rpl35a, Rpl36, Rpl39, Rpl41, Rpl7-ps8, Rpl8, Rplp0, Rps15, Rps15a, Rps16-ps2, Rps21, Rps26, Rps27a, Rps27l, Rps29, Rps8, S100a10, S100a8, Satb1, Scamp3, Scnm1, Sdhb, Sec61g, Selenoh, Serpinb1a,
Sh3bgrl3, Slc14a1, Slc22a3, Slc35e3, Slc71a2, Slirp, Smap2, Smim1, Snhg6, Snhg8, Snrpd1, Snrpe, Snrpg, Srpk2, Ss18l2, STRA13, Thbd, Thumpd1, Tipin, Tmem18, Tmem223, Tmem234, Tmem42, Tmsb10, Tnfaip8l2,
Tnfrsf21, Top2a, Lcp1, Tpm2, Tpm4, Ttc13, Tubb5, Tyrobp, Ubald2, Ubc, Ube2c, Ucp2, Uqcrc2, Uqcrh, Vim, Wdr1, Wfdc17, Zc3h4, Zc3hav1l, Zfp217, Zfp26, Zfp422

Down-regulated or lower (303):
1810073O08Rik, 5430434F05Rik, Abcg2, Aco2, Adgrg1, Afap1l1, Ahsa1, Ahsa2, Akr1c12, Aldh1a1, Aldoa, Angpt1, Ankrd13a, Arap1, Atp5f1b, AU020206, C1qbp, Cacybp, Calr, Capn15, Ccnl1, Cct3, Cct5, Cct6a, Cct7,
Chordc1, Cic, Cish, Clec2d, Clk1, Col4a2, Coro2a, Cpne2, Cse1l, Csgalnact1, Ctla2a, Ctla2b, Ctse, Dcaf13, Dctpp1, Ddit4, Ddost, Def8, Dgkz, Dnah11, Dnaja1, Dnajb1, Dnajb9, Dock2, Dstn,
Dusp5, Dynll1, Eef1a1, Egr1, Eif1b, Eif2s3x, Eif3d, Eif3f, Eif4a2, Emilin2, Eno1b, Hlf, Erdr1x, Etfb, F2r, Fau, Fbxo9, Fiz1, Fut8, Gar1, Gars1, Gata2, Gcsh, Gfi1, Glo1,
Gm10269, Gm12191, Gm12264, GM19586, Gm6788, Gm7334, Gnl3, Gpi1, Gramd1a, Gstp1, Gvin1, H2-K1, H2-L, H2-Q6, H2-Q7, H2-T22, Hbb-b1, Hk2, Hmga1b, Hmgn3, Hsp90ab1, Hspa1b, Hspa5, Hspd1, Hspe1,
Hsph1, Ifi27, Ifitm3, Igha, Ighg, Ighg1, Ighg2b, Ighg3, Ighm, Igkv12-46, Igkv6-23, Igkv6-25, Iglc2, Iglc3, Igtp, Irf1, Irgm1, Irgm2, Isg15, Jagn1, Jchain, Jdp2, Kcnj14, Kcnn4, Kdelr1,
Klf9, Klhl42, Klhl6, Krt18, Kti12, Ldha, Lgals3bp, Llph, Lmo2, LOC433053, Lrrc8a, Lrwd1, Ly6a, Ly6e, Lyl1, Macroh2a1, Manf, Maz, Mbd6, Mcl1, Med7, Mfng, Mndal, Mogs, Mpdu1,
Mrpl12, Mrpl24, Mrps12, Mrps6, Mrto4, Psap, Mtmr9, Muc13, Myb, Mybbp1a, Mycn, Myl10, Nmi, Nap1l4, Ndufs3, Neat1, Nfe2, Nfkbia, Ninj1, Nlrc5, Nomo1, Nop2, Nop56, Nploc4, Nsun2,
Nucb1, Nudc, Nupr1, Oas1a, Oaz1-ps, Paip2, Parp12, Pcbp1, Pdcd6, Pdxp, Phkg2, Pik3ip1, Pim1, Pisd-ps1, Pisd-ps3, Pkm, Plaat3, Pnp2, Polr3gl, Ppa1, Ppan, Ppic, Ppil1, Ppp2ca, Pprc1,
Procr, Prpf19, Prpf8, Prpsap1, Psat1, Psma4, Psmb10, Lars1, Pttg1ip, Pygl, Rbbp7, Rbck1, Rbm43, Rbm45, Rbmxl1, Rcn3, Rgs1, Rnaseh2b, Rnh1, Rpl10a, Rpl12, Rpl22, Rpl3, Rpl31-ps17, Rpl36al, Rpl36a,
Rpl38, Rpl4, Rpl6, Rpl7a, Rplp1, Rpn2, Rps19bp1, Rps23, Rps3a1, Rpsa, Ruvbl1, S100a6, Samd9l, Saraf, Sec23b, Selenok, Selenos, Senp3, Serpina3g, Shisa5, Slc18a2, Slc3a2, Slco4a1, Smim15, Smim3,
Smyd2, Snx17, Snx3, Socs2, Spcs3, Spns2, Srm, Srp9, Srpra, Stip1, Supt5, Tap2, Tbxas1, Tcp1, Tecr, Tek, Tfec, Tgm2, Tgtp1, Tie1, Timm23, Tjp1, Tle5, Tmbim6, Tmem176b,
Tmem40, Tmem87a, Tmem98, Tnfrsf25, Tnip1, Tomm34, Tpi1, Tpst2, Traf3ip3, Trf, Trim28, Trir, Tspan4, Tsr1, Tuba1a, Tuba1b, Tuba4a, Uba7, Ubxn1, Uqcrc1, Uspl1, Vamp8, Vcp, Xab2, Xbp1,
Xist, Ybx3
